Organism: Rattus norvegicus
Source: Enrichr library DrugMatrix
Set type: genes differentially expressed in rat or human cells and tissues after a compound
Resource: https://ntp.niehs.nih.gov/drugmatrix/

Up-regulated or higher (288):
Ndfip1, Dohh, Slc27a2, Enpp2, Rnls, Ethe1, Lgals8, Srsf5, Sft2d2, Tmt1a, Lrp11, Uqcrc2, Orm1, Nr1i2, Txndc15, Nipsnap1, Apoa2, Maob, Auh, Mrps23, Kat2b, Slc22a1, Reep6, Gdf15, Hoga1,
Agxt2, Slc25a10, C3, Mccc1, Exosc5, Adh4, Havcr1, Polg, Prodh2, Ldhd, Apcs, RGD1564906, Dcxr, Fads1, Slco1a1, Atp5mf, Gclc, Stard10, Stmp1, RGD1309362, Alcam, Clu, Txn1, Cpped1, Apoa1,
Ahcy, Rab5if, Papolb, C4bpa, Fbp1, Slc10a1, Atp5pb, Cd302, Ugp2, Fads2, Kcnb1, Cp, Glyatl2, Sult1a1, Ei24, Fth1, Rnf139, Hspb8, Tspan12, C1qbp, Arf5, Klf15, Fgb, Gstt3, Otc,
Abcc2, Cyp3a18, Pbld1, Akr1d1, Serp1, Creg1, Csnk1d, Swi5, Rpl10, Echs1, Pold4, Clic2, Grpel1, Pcca, Decr1, Sult2a1, Il1rap, Klkb1, Cbr4, C9, Ptgr1, Serpina10, Tbce, Chdh, Isoc2b,
Hsd17b2, Hpn, Slco2b1, Acsl1, Gdi2, Pigr, Sult1e1, Pdk2, Rps17, Scarb1, Nit2, Dpyd, Acadl, Pdia3, Rex1bd, Aox1, Ak3, Rnf130, Cyp3a23-3a1, Kcna2, Fmo3, Cpt2, Cyb5a, Acsl4, Gchfr,
Abtb1, Acaa1b, Cdc50a, Tcea3, Slc38a3, Cmbl, Abcc3, Chpt1, Zfand6, Plg, Ugt2b15, Rpsa, Azgp1, Trappc6a, Timm10, Tmem97, Psma1, Tmem205, Rad23b, Selenop, Tfam, Sod2, Ebpl, Plpbp, Cd63,
Rps20, Cbs, Cyp2c6, Hibadh, Pon2, Rack1, Gsr, Krcc1, Ctsc, Adh1c, Cebpa, Macrod1, Ndufs2, Serpina3c, Jade1, Pop5, Prdx4, Ninj1, Akr1c14, Dstn, Gemin6, Prdx1, Ndufb8, Gamt, Lamp1,
Gsta2, Rbbp7, Cope, Psmb7, Cept1, Mat1a, Mal2, Tat, Serpina11, Itih4, Adi1, Irak1, Selenof, Hprt1, Akr7a3, Fndc3a, Bri3, Pgrmc1, Acads, Asgr1, Psma5, Eci3, Abcb11, Eif2s2, Rps7-ps20,
Churc1, Fmo5, Mst1, Slc22a18, Erlin1, Rida, Timm13, Cyp2a2, Tm4sf4, Tpsb2, Ugdh, Thnsl2, Slc2a2, Cmpk1, Gjb1, Atp5po, Furin, Lamtor2, Cox7b, Trap1, Hsd17b10, Pmpca, Aadac, Psme1, Nlrp6,
Mgst1, Tmem223, Tmed2, Zfyve21, Fah, Cd14, Dhtkd1, Selenbp1, Abcb6, Sds, Nme2, Gstm1, Gsta3, Rbis, Timm23, Nqo1, Cth, Retreg1, Olr1, Atp5f1d, Mrpl9, UGT1A6, Sdf2l1, Psme2, Ftcd, Cd36,
Mrpl14, Gclm, Psma2, Sccpdh, Paics, Atp5mc2, Slc37a4, Ddc, Sec11a, Chchd3, Gstt1, Cyp1a2, Pfdn5, Acox2, Gls2, Lamp2, Stbd1, Nipsnap3a, Pacc1, Psmd5, Bet1, Suclg1, Tmem176a, Ephx1, Emc3,
Mbl1, Gstp1, Rexo2, Tmbim6, Acsm2, Nnt, C2, Cfi, Pgcka1, Ivd, Cdh1, P4hb

Down-regulated or lower (312):
Abcc6, Abhd2, Abhd8, Abi1, Acaa2, Acadm, Acadvl, Acly, Acp2, Acss2, Acta2, Adamts1, Adora3, Adtrp, Agt, Alad, Alas2, Alb, Aldh3a2, Amacr, Amfr, Ammecr1l, Ang, Ankrd13c, Anp32e,
Apoa5, Apoc1, Apoe, Asic3, Aspg, Atf3, Atp1b1, Atp5f1a, Atp5mc3, Avpr1a, Baat, Banf1, Bmal1, Bsg, Btg2, Bzw1, C1qa, C1qc, Ca3, Capn15, Ccdc47, Ccl6, Cd74, Cdkn1a, Chka,
Chkb, Chst10, Cideb, Cisd1, Cisd3, Clpx, Col4a1, Cops9, Coq10a, Cpb2, Cpt1a, Crem, Crot, Csrp1, Ctla2a, Ctsl, Cxcl12, Cxcl9, Cycs, Cyp2c11, Cyp2c22, Cyp2e1, Cyp51, Dab2ip, Dapk1,
Depp1, Dgat2, Dio1, Dnase1l3, Dram2, Dusp2, Dynll1, Dynlt3, Ece1, Eef1b2, Egfr, Ehhadh, Eif5, Eln, Enc1, Enpep, Ephx2, Erp29, Esd, F10, Faap24, Fabp1, Fabp7, Fasn, Fcna,
Fetub, Flna, Fmo1, Fos, G0s2, G6pc1, Gadd45a, Gars1, Gbe1, Gck, Gckr, Ghdc, Glod5, Glul, Gnb1, Gnmt, Gsap, Gys2, H1f0, Hadh, Hadhb, Hao2, Hbs1l, Herpud1, Hmga2,
Hmgb2, Hmgcs1, Hmgn1, Hp, Hrg, HSD3B, Hsd3b7, Hspa5, Hspa8, Hspe1, Ibsp, Id2, Idi1, Ifrd1, Igfbp3, Inhbe, Inmt, Insig2, Isca2, Jchain, Jun, Klf6, Pnp, Kmo, Kynu,
Lcat, Ldha, Ldhal1, Lhpp, Lipc, LOC685548, Lsm14a, Ltbp4, Manf, Map2k5, Marchf6, Med1, Mgat3, Mgat4b, Mgmt, Mif, Mrfap1, Mrpl42, Mrps5, Msmo1, Mtarc2, Mvd, Napa, Ndufa3, Ndufb10,
Nfe2l2, Nlgn2, Notch2, Npc2, Nptxr, Nr1h4, Nrep, Nsdhl, Nsun2, Nt5e, Osgin1, Pabir1, Pah, Papss2, Pck1, Pdk4, Pecr, Pemt, Perp, Pgam1, Pgap6, Phb2, Phlda3, Pkdcc, Pklr,
Pmvk, Pnpla2, Pnrc1, Pon1, Popdc2, Ppp1r3c, Proc, Prodh1, Prph, Pts, Pttg1ip, Puf60, Pxmp2, Ran, Rarres2, Rbm8a, Retsat, RGD1561181, RGD1563521, RGD1565157, RGD1565889, Rnase4, Rnf8, Rnps1, Rpl23,
Rpl32, Rpl39, Rps11, Rps15, Rps19, Rps3a, Rps6, Rraga, Rrp7a, RT1-Da, Sar1b, Sc5d, Scn4a, Sdhb, Sdhd, Secisbp2l, Sephs2, Serbp1, Serpina3n, Serpind1, Serping1, Serpini2, Sert1, Sf3b2, Shmt2,
Slc16a1, Slc17a5, Slc19a2, Slc22a7, Slc25a25, Slc25a30, Slc34a2, Slc38a2, Slpi, Smad5, Smagp, Smim14, Smpd1, Snrnp25, Snx3, Sparc, Srd5a1, St3gal6, Stac3, Stk10, Stmn1, Sts, Sub1, SULT1C1, Sumo3,
Tacr1, Tagln2, Tars1, Tcp1, Tfrc, Timm8a1, Tln2, Tlnrd1, Tmem134, Tmem135, Tmem14c, Tmem150a, Tmem50a, Tob2, Tpm4, Tpt1, Tram1, Tsc22d1, Tsc22d3, Tsku, Ttc13, Ttn, Tubb4b, Tubb5, Txnip,
Tyrobp, Unc50, Urah, Use1, Vmp1, Vps51, Vtn, Wbp1l, Zfhx4, Zfp354a, Zfp36, Zfp36l1

Gene list: Propylthiouracil-625 mg/kg in CMC-Rat-Liver-5d
